# LJP006 MCF10A 3H-linifanib-10

Organism: Homo sapiens
Source: Enrichr library LINCS L1000 Chem Pert
Set type: genes differentially expressed after treatment with a drug or compound
Resource: https://clue.io/

Up-regulated or higher (106):
- ADAMTS1 (ADAM metallopeptidase with thrombospondin type 1 motif 1)
- ADD3 (adducin 3)
- AKR1C1 (aldo-keto reductase family 1 member C1)
- AKR1C2 (aldo-keto reductase family 1 member C2)
- ALCAM (activated leukocyte cell adhesion molecule)
- ASCL1 (achaete-scute family bHLH transcription factor 1)
- ATP1B1 (ATPase Na+/K+ transporting subunit beta 1)
- ATP8A1 (ATPase phospholipid transporting 8A1)
- BACE2 (beta-secretase 2)
- BAMBI (BMP and activin membrane bound inhibitor)
- BCL6 (BCL6 transcription repressor)
- BEX1 (brain expressed X-linked 1)
- BHLHE40 (basic helix-loop-helix family member e40)
- CCL19 (C-C motif chemokine ligand 19)
- CD24 (CD24 molecule)
- CD59 (CD59 molecule (CD59 blood group))
- CDH2 (cadherin 2)
- CDK5R1 (cyclin dependent kinase 5 regulatory subunit 1)
- CFLAR (CASP8 and FADD like apoptosis regulator)
- CKB (creatine kinase B)
- CRYAB (crystallin alpha B)
- CST3 (cystatin C)
- CXCL14 (C-X-C motif chemokine ligand 14)
- CYBA (cytochrome b-245 alpha chain)
- DCLK1 (doublecortin like kinase 1)
- DLK1 (delta like non-canonical Notch ligand 1)
- DNAJC6 (DnaJ heat shock protein family (Hsp40) member C6)
- EGR1 (early growth response 1)
- ENPP2 (ectonucleotide pyrophosphatase/phosphodiesterase 2)
- F8 (coagulation factor VIII)
- FAM171A1 (family with sequence similarity 171 member A1)
- FASTKD5 (FASTK mitochondrial RNA regulator 5)
- FKBP1B (FKBP prolyl isomerase 1B)
- FYB1 (FYN binding protein 1)
- GATA3 (GATA binding protein 3)
- GATA6 (GATA binding protein 6)
- GLS (glutaminase)
- GMDS (GDP-mannose 4,6-dehydratase)
- GPX3 (glutathione peroxidase 3)
- GSN (gelsolin)
- GULP1 (GULP PTB domain containing engulfment adaptor 1)
- HAND1 (heart and neural crest derivatives expressed 1)
- HOOK2 (hook microtubule tethering protein 2)
- HOXC6 (homeobox C6)
- HPGD (15-hydroxyprostaglandin dehydrogenase)
- ID2 (inhibitor of DNA binding 2)
- ID4 (inhibitor of DNA binding 4)
- IFI27 (interferon alpha inducible protein 27)
- IL6 (interleukin 6)
- IL6ST (interleukin 6 cytokine family signal transducer)
- INA (internexin neuronal intermediate filament protein alpha)
- IRX5 (iroquois homeobox 5)
- KCTD12 (potassium channel tetramerization domain containing 12)
- KRT14 (keratin 14)
- KRT19 (keratin 19)
- L1CAM (L1 cell adhesion molecule)
- LGALS3BP (galectin 3 binding protein)
- MAMLD1 (mastermind like domain containing 1)
- MAN1A1 (mannosidase alpha class 1A member 1)
- MAOB (monoamine oxidase B)
- MFAP5 (microfibril associated protein 5)
- MYH11 (myosin heavy chain 11)
- NDUFC2 (NADH:ubiquinone oxidoreductase subunit C2)
- NEFL (neurofilament light chain)
- NEFM (neurofilament medium chain)
- NFIL3 (nuclear factor, interleukin 3 regulated)
- NMNAT2 (nicotinamide nucleotide adenylyltransferase 2)
- NPR3 (natriuretic peptide receptor 3)
- NSG2 (neuronal vesicle trafficking associated 2)
- NTRK2 (neurotrophic receptor tyrosine kinase 2)
- PDK4 (pyruvate dehydrogenase kinase 4)
- PDZK1 (PDZ domain containing 1)
- PFN2 (profilin 2)
- PROM1 (prominin 1)
- RAB11FIP1 (RAB11 family interacting protein 1)
- RGS4 (regulator of G protein signaling 4)
- RPS4Y1 (ribosomal protein S4 Y-linked 1)
- S100A10 (S100 calcium binding protein A10)
- SCG2 (secretogranin II)
- SELENBP1 (selenium binding protein 1)
- SELENOP (selenoprotein P)
- SERPINA1 (serpin family A member 1)
- SERPINA3 (serpin family A member 3)
- SERPINA5 (serpin family A member 5)
- SESN1 (sestrin 1)
- SFN (stratifin)
- SFRP1 (secreted frizzled related protein 1)
- SLC2A3 (solute carrier family 2 member 3)
- SLC39A6 (solute carrier family 39 member 6)
- SORT1 (sortilin 1)
- SOX4 (SRY-box transcription factor 4)
- SPON1 (spondin 1)
- SPTLC2 (serine palmitoyltransferase long chain base subunit 2)
- STK17B (serine/threonine kinase 17b)
- STMN2 (stathmin 2)
- TAC1 (tachykinin precursor 1)
- TAGLN (transgelin)
- TCFL5 (transcription factor like 5)
- TENT5A (terminal nucleotidyltransferase 5A)
- TM4SF1 (transmembrane 4 L six family member 1)
- TMBIM6 (transmembrane BAX inhibitor motif containing 6)
- TNFSF10 (TNF superfamily member 10)
- TSPAN13 (tetraspanin 13)
- TUBB2A (tubulin beta 2A class IIa)
- UGCG (UDP-glucose ceramide glucosyltransferase)
- WFDC2 (WAP four-disulfide core domain 2)

Down-regulated or lower (67):
ABCA1, ARNT2, AZGP1, CAB39, CASP8AP2, CCNF, CDCA4, CDK14, CELSR1, CHN1, CIAPIN1, CNOT4, COL5A2, CREB1, CRYBG1, DDIT4, DENND1B, DPP8, DUSP4, EFS, ETV5, FADS1, FBXW2, FHL2, GABPB1,
HMGA2, HOPX, INAVA, JADE2, KIAA0753, LAMA4, LRIG1, MAN1C1, MBNL2, MPZL2, NEDD9, NKX3-1, NT5E, NUP62, OPN3, PCNA, PDGFA, PLA2G4A, PMM2, PPP1R10, PSMD5, PTGS1, RAB20, RIN2, RUNX3,
S100A8, SHB, SPP1, SRGN, SULF1, SUV39H1, SYNJ2, TBC1D31, TFAP2A, TMCC1, TRIM16, VAV3, ZC3H4, ZHX2, ZMIZ1, ZNF395, ZNF451
